Organism: Mus musculus
Source: Enrichr library RNAseq Automatic GEO Signatures Mouse
Set type: genes differentially expressed between conditions of a GEO RNA-seq study

Up-regulated or higher (250):
Mrpl58, Ccdc149, Itgb5, Cd209g, Egfl6, Gm10163, Grik2, Nrarp, Slc26a3, Muc20, Uty, Fbxo34, Knl1, Tor1a, Dr1, Rpl10a, Coq7, Nmur1, Cxxc4, Akr1c14, Cmtm8, Polr1c, Slc35f3, Fkbp14, Tor2a,
Irx2, Klf4, Dnajb1, Rcan1, Cd320, Gdpd3, Tmem252, Irx1, Spart, Lpar4, Fam124a, Ppp1r14d, Mageh1, Osbpl10, Stc1, Ahcy, Clec4n, Heph, Sgce, Taf9, Prdx2, Arln, Rpl27, Zfp960, Gm10288,
Igsf1, Dbp, Trp53rka, Dbndd2, Bche, Gdap2, Camk2n2, Slc15a2, Gm8730, Smco1, Polr2d, Nppa, Cpe, Yes1, Rnf121, Plpp2, Gabrd, Higd2a, Igfbp2, Arl4d, Ghdc, Gstp2, Kif4, Plac9, Ccno,
Ednrb, Postn, Fam89a, Aass, Glt8d2, Sertad1, Cfap95, Gm18666, Alms1-ps1, Dnase2a, Kynu, Apln, Gm7488, Gm6451, Snx16, Smim1, Foxj1, Nmnat2, Syde2, Klf15, Serpinc1, Gde1, Mgl2, Tcea1-ps1, Chrdl1,
Avpi1, Slc38a11, Steap2, Nrcam, Cyb5r3, Stc2, Gfra4, Bcl2l1, Npy1r, Gprc6a, Fas, H4c9, Qsox1, Ramp1, Gm10167, Nedd1, Ccdc138, Ndufa13, Zfp965, Trappc2l, Fibin, Lrrc31, Mis12, Hes6, Sdf2,
Draxin, Fbln7, Ldaf1, Capn13, Rab40c, Klhl42, Sack1b, Errfi1, Ndufa1, Tent5b, Snrk, Slc39a11, Hif3a, Osbp2, Per1, Snx7, Depdc7, Tppp, Rpl3-ps2, Ccdc85a, Casp6, Ctsk, Alg14, Mtln, Gm44790,
Gm44503, Top1, Mpv17l2, Dnajc2, Gm8399, Yipf5, Rps15a-ps8, Pcdh20, Ing2, Rprm, Serf1, Ltc4s, GM20503, Zbtb8b, Ccdc87, Plekhf1, Gjb1, Marchf2, Gm10297, Tnnt1, Acer2, Svbp, Dusp23, Itgbl1, Ctps1,
Srpx, Cldn2, Mospd2, Plaur, Mia, Krtap17-1, Rpl18, Hebp1, Sfta2, Nop10, B430218F22Rik, Sinhcaf, Mettl21e, Aifm3, Gprc5b, Sftpc, Sln, Sh2d1b1, S100g, Grpel2, Ube2e2, Tinag, Coq5, Kcnc2, Pcolce2,
Tstd2, Ndrg4, Nr1d2, Prpf4, Sh3yl1, Gm3362, Vsnl1, Styx, Fam107a, Efhd1, Gm12346, GM26602, Ces2e, Ppp2r2d, Morn3, Nat2, Gm14434, Qpct, Selenow, Ppdpf, Lrrc17, Psenen-ps, Gm12033, Cxcr3, Slc2a9,
Spaca9, Csf2, Gm15427, Slc26a11, Jdp2, Wfdc16, Ang, Slc5a12, Pigyl, Stbd1, Nenf, Sugct, Pin1, Gdf15, Pptc7, Kat8, Gm7468, Gm28042, Csrnp2, Thap11, Blm, Cdkn1a, Misp3, Rpl31-ps8, Nanos1

Down-regulated or lower (250):
Depdc1a, Tdrp, Lgr5, Abca7, Mmp9, Zcwpw1, Cyp4f13, Or51ab3, Metap1d, Aqp7, Ccdc163, Naip6, Rab44, Igkv1-110, Adipoq, Matk, Slamf6, AIM1, GM10025, 4930431P19Rik, Plppr3, Slc9a5, Ddx39a, Syngap1, Rel,
Kbtbd13, Zfp955b, Gm5697, Clec12b, 3425401B19Rik, Pstk, Lmod3, Gm1043, Gm5141, Neurl3, Smpd3, Gm21451, Haao, Arhgap45, Gm12411, Fyb1, Cx3cr1, Zbtb37, Igkv8-19, Arhgap4, Evi2, Zfp582, Klhl41, Tchp, Mapk8ip3,
Ighg2b, Bid, Gm15501, Ighv8-8, Ccdc190, Gm42785, Ighv1-81, Jph1, Ccnt2, Itgam, Gm4767, Gm10240, Cyp2e1, Gapdh-ps16, Tmem198b, Ms4a2, Gm44578, Ca9, Myl1, Pycard, Marco, Cchcr1, Otub2, Ephx2, Snapc4,
H2-Q10, Cars2, Zfp446, Gm6480, Gm20449, Gm7285, Tmprss13, Tspan32, Btbd19, H2-T5, Cntnap1, Gm28035, Tmem72, Rps19-ps6, Gm8113, Apol7c, Gad1-ps, GM17555, Slc4a11, Tgm1, GM21962, C3ar1, Gm14416, Dcst1, Klhl31,
IL1F9, Ralgps2, Fes, GM28285, Oas2, Leng8, Entpd3, Ikzf3, Dynlt1c, Acvr1c, Zfp940, Ttn, Itga10, Gm13301, Zfp968, Treml4, Unc5c, Kif21b, H2-Q5, Ighv1-53, GM21897, Gm13722, 9430025C20Rik, Vamp1, Gmip,
Idua, Ankrd16, Rasgrp4, Klhl14, Tmt1a3, Adgre4, Myom2, Kri1, Cplane1, Il21r, Pou2f2, Gm9762, Gm13370, BC049715, Atp1a3, Cyp46a1, Sp110, Aqp9, Ly6m, Ggnbp1, Gm5913, Padi4, Igkv1-135, Gm2810, GM10040,
Tspo, Lair1, Gm28043, Gm2223, Extl1, Acap1, Nacad, Lrrc25, Gm14137, Fosb, Snrnp70, Col22a1, Oas3, Oas1b, Prrt2, Setdb2, Nemp2, Fus, Dhtkd1, Slc2a6, Adam1a, Znf41-ps, Ighv9-3, Shcbp1, Bin2,
2410002F23Rik, Slc14a1, Bmal1, Arg1, Lpar6, Plin4, Slc16a5, Trpm3, Zfp488, Cacna1s, Trmu, Gm42718, Cdk2ap1rt, Methig1, Gm11400, Nxpe1-ps, Grin3a, RP23-316L10.2, Xlr3b, Syk, Gm26992, G430049J08Rik, Ighv1-72, Msh4, Pnpla3,
Rnf208, Vipr2, Sned1, Spon2, Fabp4, Btnl9, Gm17132, Gm20547, Rpl17-ps9, Trpm2, Zfp831, GM21750, Cd8a, Cntn1, E030030I06Rik, Slc26a1, Obscn, Col7a1, Igkv8-21, Ankle1, Gm44845, Pik3cd, Fgr, Gm17131, Spaca6,
Scn8a, Gm14150, Gask1a, Sfi1, Acsm3, A330044P14RIK, Nrxn2, Snhg11, Pla2g4b, Plcb2, Treml6, Sec61a2, B3galt2, Gm2011, Ca3, Gjc3, AC149090.1, Bco2, Trub1, Shank1, Nfkbie, Igkv19-93, Tmt1a2, Ly6g6c, Slc16a6

Gene list: Tspo Does Affect Viability GSE84942 1
Study: GSE84942
